Oxyquinoline-68 mg/kg in Corn Oil-Rat-Liver-1d
Rattus norvegicus, Enrichr library DrugMatrix

Set type: genes differentially expressed in rat or human cells and tissues after a compound
Resource: https://ntp.niehs.nih.gov/drugmatrix/

Up-regulated or higher (311):
Erp29, Psmc4, Upb1, Ndufb10, Rpl39, Ccs, Glyatl2, Emc3, Mogs, C1s, Usp2, Egfr, Cox5a, Cp, Urah, Apoe, Tgm2, Dhrs11, Ywhag, Tpsb2, Wbp1l, Tob2, Trim28, RGD1561181, Macrod1,
Scp2, Septin9, Tmem176a, Esd, Trak1, Serpina10, Ankrd46, Hmgcs1, Gch1, Serping1, Mtarc1, Tcea3, C13h1orf115, Stard10, Pdia5, Akap17a, Pgls, Haao, Hp, Mfsd2a, Cyp4f6, Plcg1, Rpl10, Sparc, Rdh5,
Ugp2, Echdc2, Akt1, Fh, Alas1, Rps15, Psmc2, Serpina11, Nme1, Naxe, Hsd17b2, Orm1, Pccb, Guk1, Hexa, Psmc1, Use1, Cbs, Urod, Klf9, Per1, Cdv3l1, Plekhf1, Arhgef7, Maob,
Ftcd, Clta, Prph, Psmc5, Pdlim1, Gcgr, Lamp1, Ptpn11, Anapc2, Rnaset2, Ddc, Nudt4, Ndufs7, Cpn1, Ndufv2, Abat, Hmgn1, Il6r, Pts, Herpud1, C3, Ang, Cldn3, Psmb10, Agt,
Sephs2, Rps6, Erlin1, Plbd2, Pabir1, Sdc2, Pacc1, Irak1, Cd302, Rpl29, Etfb, Trir, Atp5f1a, Cops6, F10, Tmed9, Nr1h3, Abcc6, Gsta2, Ppp2cb, Nit1, Map2k5, Akr7a3, Fetub, Nop53,
Tpt1, Cyp7a1, Adh4, Sult1e1, Pgcka1, Rps3a, Tcp1, Klf15, Snw1, Kdelr1, Rack1, Tst, Rps17, Slc22a18, Pitpnb, Slc22a7, Echs1, Fmo5, Cyp51, Fabp1, Pah, Gpat4, Rpsa, Hrg, Stbd1,
Sqor, Ak3, Dcxr, Mrpl52, Cfi, Hspa8, Churc1, RGD1564906, Lipc, Psme2, Clu, Cebpa, Pon1, Stac3, Glod5, Cuta, Asgr1, Mrpl27, Mst1, Osgep, Tmem205, Apoa2, Hhex, Serpina3c, Smpd1,
Depp1, SULT1C1, Gck, Rpl6, Furin, Mat1a, Mpc1, Idi1, Ppdpf, Klkb1, Pgam1, Dnajc3, Lurap1l, Serpina3n, Rps5, Flna, Prelid1, Cisd3, Ap2m1, Acads, Gclm, Vtn, Ndufa3, Itih4, Gda,
Popdc2, Cyp2a2, Aspg, C1qb, Atp5mc1, Stmn1, Spp2, C5h1orf210, Diaph1, Ppp1r3c, Gstm1, Eef2, Zfp354a, Amacr, Slc25a10, Nsun2, Mpst, Cfl1, Bri3, Mtarc2, Proc, Pxmp2, Csrp1, Sod1, Selenbp1,
Apoc1, Tmem134, Larp4b, Ip6k1, Nlgn2, Cyp2e1, Nme2, Os9, Dusp11, Sds, Lamtor2, Msrb1, Psmb7, Khk, Psmb4, Cyp2c22, Tyrobp, Ccl6, Psmd2, Myh9, Rbbp7, Acly, Azgp1, Bckdhb, Fgb,
Psme1, Creg1, Grhpr, Adh1c, Hspa5, Sult1a1, Hsd17b10, Baat, Clk4, Isca2, Nr0b2, Pemt, Sdhb, Acy1, Gnmt, Cyp2c6, Cyp3a18, Lsm5, Nrbp2, Smpdl3a, C4bpb, Papss2, Mgmt, Mgat4b, Gnb1,
Mpp1, Abcb11, Slpi, Ammecr1l, Tsku, Slc25a3, Ephx1, Itih3, Ndufb7, Rbis, Slco2b1, Tmem223, Cops4, Pmpca, Mvd, Nherf1, Pxmp4, Tmem150a, Rab11a, Alad, Dsp, Slc37a4, Bsg, Fcgrt, Xylb,
Cd74, Gstt3, C1qa, Cope, Exosc4, Copz1, Pkig, Naxd, Hnrnpm, Prxl2b, Eci3

Down-regulated or lower (289):
Sult2a1, Aldh6a1, Mgst1, Pnp, Cmpk1, Cdc50a, Id2, Yrdc, Rrp7a, Uox, Gckr, Slc25a20, Rarres2, Taldo1, Avpr1a, Dpys, Cstb, Abi1, Pdia3, Sdhd, Babam2, Kynu, Uso1, HSD3B, Adtrp,
Pdia4, Lrp1, Ctsc, Swi5, Mcee, Vmp1, Sert1, Crot, G6pc1, Marchf6, Slco1a1, Bmal1, Adora3, RT1-Da, Acox1, Acadm, Spag9, Me1, Adi1, Ugdh, Sc5d, Psma5, Dlc1, Cdh1, Gsta3,
Ehhadh, Tmem14c, Cdc42, Rnase4, Tbca, Psmg1, Dram2, Rpl10a, Insig2, Gemin6, Timm23, Akr1c14, Ephx2, Pgk1, C1h19orf12, Hsd17b6, Clcn1, Acox2, Timm10, Nfe2l2, Ssr3, Faap24, Cox7b, Cltc, Mal2,
Sccpdh, Tmt1a, Pef1, Ppa1, Mrpl18, Tent2, Pck1, Tram1, Ca3, Acsl4, Dstn, Kank1, Ndufb11, Shmt2, Ube2b, Pfdn1, Apoa1, Tmed7, Nptxr, Zfp36l1, Serp1, Fahd2a, Fem1b, Hsd3b7, Nupr1,
Clpx, Pgap6, Dhtkd1, Nedd4, Akap4, LOC302085, Hadhb, Srsf5, Srsf11, Grpel1, Slc38a3, RGD1565889, Osgin1, Kansl2, Fasn, Slc27a2, Mrpl41, Arf4, Cd36, Slc2a2, C18h18orf32, Cpeb4, Tat, Stt3b, Bkgd,
Hao2, Tmem256, Txn1, Npm1, Fabp7, Puf60, Slc25a30, Hprt1, Decr1, Plk2, Ebp, Rcl1, Etnk1, Tacr1, Sec22b, Atp5mc2, C1h11orf98, Papolb, Fmo1, Cpt1a, Smim14, Nrep, Pklr, Serpind1, Tmem126a,
Txnip, Dio1, Pecr, Cpb2, Otc, Ndufa5, Slc10a1, Phb2, Rdh16, Cisd1, Nnt, Ccdc47, Kansl1l, Alb, Echdc1, Canx, Pnrc1, Pttg1ip, Auh, Atosa, Aadac, Hadh, Ier2, Icam1, Notch2,
Ccdc126, Dpyd, Spcs3, Nudt7, Wfdc2, Cth, Lage3, Lamp2, Gamt, Kgd4, Mrpl53, Rsl1d1, Eef1b2, Cavin3, Slc16a1, Hmga2, Sigmar1, Pgrmc1, Zfand6, Apcs, Pmvk, Selenop, Mtch2, Fads1, Cmbl,
P4hb, Bzw1, Cdo1, Sec11a, Hacl1, Rdh11, Rraga, Gk, Ssna1, Bet1, Cycs, Kcna2, Akr1d1, Cyp1a2, Rbp1, Ldha, Cyb5a, Ttn, Smim7, Gbe1, Cept1, Atp5mc3, Tprg1l, Rbm8a, Prodh2,
Vps29, Cd1d1, Atp5po, Mdh2, Kdelr2, Crym, Acaa1b, Rpl12, Olr59, Slc19a2, Rnf128, Manf, Atp5pb, Crem, Aadat, Gnpnat1, Psma2, Psma6, Pdk4, Ahcy, Tubb4b, Aldh3a2, Gfm1, Acaa2, Glul,
Hspe1, Ubqln1, Insyn1, Prdx1, Gc, Dab2ip, Rpl23, Pnrc2, Mrps5, Map4k3, Cxxc5, Eif2s1, Retsat, Cyp2c11, Inhbe, Gdi2, C9, G0s2, Ldhal1, Ibsp, Tmed2, Sub1, Nsdhl, Perp, Eif2s2,
Psma1, Smad5, Itm2c, Acsl1, RGD1565157, Fth1, Id3, Asic3, Cd8b, Rnf5, Atraid, Selenof, Apoa5, Msmo1
